Organism: Homo sapiens
Source: Harmonizome dataset NIBR DRUG-seq U2OS MoA Box Gene Expression Profiles
Set type: drug perturbation
Association: gene-drug perturbation associations by differential expression of gene following drug perturbation
Measurement: gene expression by RNA-seq

Increased expression (2):
APRT POU4F3

Decreased expression (1):
RPL11

Gene set: AB-25-MR13_0.01uM
Dose=0.01uM, 5-(5-Methoxypyridin-3-Yl)-3-Methyl-8-[(Piperidin-4-Yl)amino]-1,2-Dihydro-1,7-Naphthyridin-2-One, ATAD2 inhibitor targeting ATAD2 (Novartis, 91820725)
Link: https://pubchem.ncbi.nlm.nih.gov/compound/91820725
